Docetaxel (Trihydrate)_NCI-H2347
Homo sapiens, Harmonizome dataset Tahoe Therapeutics Tahoe 100M Perturbation Atlas

Docetaxel (Trihydrate) perturbation in NCI-H2347 cell line (Tahoe Therapeutics)

Set type: drug perturbation
Association: gene-drug perturbation associations by differential expression of gene following drug perturbation
Measurement: gene expression by RNA-seq

Increased expression (100):
HSP90B1, HSPA5, NPM1, PTMA, HSP90AB1, UBC, CALM2, CALR, NAMPT, TMSB4X, CANX, TOP2A, EEF2, ASPH, SLC38A1, TPT1, GARS1, FN1, GOLGA4, RPS6, BHLHE40, DNAJC5, NUCKS1, MKI67, SPTBN1,
RACK1, S100A6, HNRNPA2B1, HMGB2, HDGF, EIF3A, CCNL1, TPM3, HNRNPA1, RPS12, NAP1L1, RPS27A, PAPOLA, PTP4A2, CENPF, TUBA1B, SET, MAL2, PEG10, EEF1A1, MATR3, KPNB1, TXNRD1, NUP58, RPS3,
HNRNPU, MARCHF6, RPL11, PRRC2C, RPL23, KMT2E, RPL12, RAD21, FAM13A, TOP1, RPLP0, RPL5, RPLP2, TAF1D, ANP32B, RPL3, RPS3A, TNIP1, NCKAP1, HILPDA, HNRNPDL, MYH9, RPS8, TOP2B, CSDE1,
RPL4, BNIP3L, HSPA9, AREG, PPP1R15A, RPL17-C18orf32, TUBB4B, PDIA4, ATP1B1, FXR1, SMG7, RPL38, DSTN, KDM3A, CLINT1, SREK1, RPL26, RBM3, PDIA6, ARL6IP1, HIF1A, KRT18, XPOT, TPX2, RPL19

Decreased expression (100):
- NDRG1 (N-myc downstream regulated 1)
- GAPDH (glyceraldehyde-3-phosphate dehydrogenase)
- ITGA2 (integrin subunit alpha 2)
- LPP (LIM domain containing preferred translocation partner in lipoma)
- SAMD4A (sterile alpha motif domain containing 4A)
- ACTG1 (actin gamma 1)
- EXT1 (exostosin glycosyltransferase 1)
- ZSWIM6 (zinc finger SWIM-type containing 6)
- FTL (ferritin light chain)
- POTEF (POTE ankyrin domain family member F)
- MT2A (metallothionein 2A)
- HMGA1 (high mobility group AT-hook 1)
- EFNA5 (ephrin A5)
- LIMCH1 (LIM and calponin homology domains 1)
- GRB10 (growth factor receptor bound protein 10)
- TMSB10 (thymosin beta 10)
- TRIO (trio Rho guanine nucleotide exchange factor)
- FNDC3B (fibronectin type III domain containing 3B)
- PDLIM5 (PDZ and LIM domain 5)
- ERBIN (erbb2 interacting protein)
- TSC22D2 (TSC22 domain family member 2)
- LDHA (lactate dehydrogenase A)
- SMURF1 (SMAD specific E3 ubiquitin protein ligase 1)
- RCOR1 (REST corepressor 1)
- AKAP13 (A-kinase anchoring protein 13)
- NAV2 (neuron navigator 2)
- MBOAT2 (membrane bound glycerophospholipid O-acyltransferase 2)
- PARP14 (poly(ADP-ribose) polymerase family member 14)
- VCL (vinculin)
- MYO1E (myosin IE)
- ANXA2 (annexin A2)
- PLOD2 (procollagen-lysine,2-oxoglutarate 5-dioxygenase 2)
- LAMB3 (laminin subunit beta 3)
- RALGPS2 (Ral GEF with PH domain and SH3 binding motif 2)
- RAB7A (RAB7A, member RAS oncogene family)
- ERO1A (endoplasmic reticulum oxidoreductase 1 alpha)
- WSB1 (WD repeat and SOCS box containing 1)
- TIMP2 (TIMP metallopeptidase inhibitor 2)
- MICAL3 (microtubule associated monooxygenase, calponin and LIM domain containing 3)
- ZFP36L1 (ZFP36 like 1 zinc finger CCCH-type)
- IFI27 (interferon alpha inducible protein 27)
- ABL2 (ABL proto-oncogene 2, non-receptor tyrosine kinase)
- SMAD3 (SMAD family member 3)
- RAI14 (retinoic acid induced 14)
- IFITM1 (interferon induced transmembrane protein 1)
- FBXO32 (F-box protein 32)
- LOC112694756 (uncharaterized LOC112694756)
- ZBTB20 (zinc finger and BTB domain containing 20)
- TEAD1 (TEA domain transcription factor 1)
- PTK2 (protein tyrosine kinase 2)
- RAD51B (RAD51 paralog B)
- ARHGEF3 (Rho guanine nucleotide exchange factor 3)
- IGF2BP2 (insulin like growth factor 2 mRNA binding protein 2)
- DDX60 (DExD/H-box helicase 60)
- UBE2H (ubiquitin conjugating enzyme E2 H)
- ARHGAP20 (Rho GTPase activating protein 20)
- TANC2 (tetratricopeptide repeat, ankyrin repeat and coiled-coil containing 2)
- GBE1 (1,4-alpha-glucan branching enzyme 1)
- FNIP1 (folliculin interacting protein 1)
- SAMD12 (sterile alpha motif domain containing 12)
- ATXN1 (ataxin 1)
- RUNX1 (RUNX family transcription factor 1)
- PKM (pyruvate kinase M1/2)
- RNF213 (ring finger protein 213)
- ATP11A (ATPase phospholipid transporting 11A)
- PRKCA (protein kinase C alpha)
- FHIT (fragile histidine triad diadenosine triphosphatase)
- P4HB (prolyl 4-hydroxylase subunit beta)
- SDC4 (syndecan 4)
- PPARD (peroxisome proliferator activated receptor delta)
- AFF1 (ALF transcription elongation factor 1)
- SEC31A (SEC31 homolog A, COPII component)
- EGR1 (early growth response 1)
- INPP4B (inositol polyphosphate-4-phosphatase type II B)
- AGAP1 (ArfGAP with GTPase domain, ankyrin repeat and PH domain 1)
- RPLP1 (ribosomal protein lateral stalk subunit P1)
- MAML2 (mastermind like transcriptional coactivator 2)
- RIGI (RNA sensor RIG-I)
- IFITM3 (interferon induced transmembrane protein 3)
- BBX (BBX high mobility group box domain containing)
- BLZF1 (basic leucine zipper nuclear factor 1)
- ETV6 (ETS variant transcription factor 6)
- FLNB (filamin B)
- PALLD (palladin, cytoskeletal associated protein)
- FBXO34 (F-box protein 34)
- RPL35A (ribosomal protein L35a)
- MCU (mitochondrial calcium uniporter)
- CTBP2 (C-terminal binding protein 2)
- RICTOR (RPTOR independent companion of MTOR complex 2)
- TAPBP (TAP binding protein)
- NUFIP2 (nuclear FMR1 interacting protein 2)
- TXNIP (thioredoxin interacting protein)
- ITGA3 (integrin subunit alpha 3)
- MX2 (MX dynamin like GTPase 2)
- ESYT2 (extended synaptotagmin 2)
- IFI6 (interferon alpha inducible protein 6)
- ATP2B4 (ATPase plasma membrane Ca2+ transporting 4)
- MAP1B (microtubule associated protein 1B)
- MGAT5 (alpha-1,6-mannosylglycoprotein 6-beta-N-acetylglucosaminyltransferase)
- TJP1 (tight junction protein 1)
